Gene list: Meloxicam-33 mg/kg in Corn Oil-Rat-Kidney-5d
Species: Rattus norvegicus
Database: Enrichr library DrugMatrix
Set type: genes differentially expressed in rat or human cells and tissues after a compound
Resource: https://ntp.niehs.nih.gov/drugmatrix/

Up-regulated or higher (261):
Abhd8 Acaa1b Acp5 Acta2 Acyp1 Adra1b Aif1 Akr1b1 Alas2 Alox15 Amfr Ankrd13c Anxa1 Apoe Arf5 Asic3 Aspg Atg2a Atp1b1 Atp1b3 Atp2b1 Atp6v1f Bsg Btf3 Btg2
C1qa C1qb C1qc Ca2 Carhsp1 Ccdc17 Ccl6 Ccn2 Cd74 Cdc50a Cebpd Chd1l Cib1 Cic Clcnka Cldn3 Clec4a3 Clu Comt Cp Cr1l Crb3 Csrp1 Ctsd Ctsl
Ctss Cxcl10 Cxhxorf38 Cyp2e1 Cyp4a8 Dab2ip Dars1 Dcn Ddi2 Decr1 Depp1 Dnaja2 Dync1i2 Eif3h Eif4a1 Emc3 Enpep Epcam Ephx1 Etfb Ethe1 Etnk1 Fam180a Fars2 Fgl2
Fkbp5 Fth1 G6pc1 Gadd45a Gda Gdf15 Gem Ggh Gja1 Glul Glyatl2 Gnb1 Gnmt Gpx3 Grpel1 Gsta2 Gsta3 Gstp1 Hddc3 Herpud1 Hibadh Hmgb1 Hnrnpk Hpn Hsd17b10
Hspa5 Hspa8 Ibsp Ifrd1 Igfbp3 Inmt Irf2bpl Itprid2 Jak3 Jam2 Jmjd1c Jun Junb Kcna2 Kctd1 Kdelr1 Kdelr2 Klf15 Klf6 Lamtor2 Lcn2 Ldha Ldhal1 Lgals3 LOC103690178
LOC120101643 LOC679725 Lyz2 Mcl1 Mgp Mif Mrpl9 Mrps5 Msl1 Myh9 Nap1l1 Ndrg1 Ndufb10 Ndufb11 Ndufb8 Ndufs2 Ndufv2 Nfe2l2 Nop53 Npm1 Nupr1 Orm1 Pabir1 Pck1 Per1
Pfdn5 Plekhb2 Plrg1 Pnpla2 Pnrc1 Ppig Ppp2cb Prodh1 Prph Psma4 Psma6 Psmb4 Psme1 Ptcd3 Pttg1ip Qser1 Rab11a Rab17 Rack1 Ran Rarres2 Rbis Rbm3 Rbm39 Reep6
Rin2 Rmi1 Rnasek Rpl10 Rpl10a Rpl12 Rpl23 Rpl29 Rpl32 Rpl35a Rpl39 Rpl6 Rps10 Rps11 Rps17 Rps19 Rps20 Rps3a Rps5 Rps6 Rps8 Rpsa RT1-Da RT1-DMb Rufy1
S100a9 Sdcbp Sds Selenof Serpina3n Serping1 Shmt2 Slc22a12 Slc25a25 Slc29a3 Slc38a3 Slc4a4 Snrpel1 Sod2 Son Sorbs1 Spp1 Spsb1 Srrm2 Ssbp3 Stat3 Stx7 Sulf2 Swi5 Tagln2
Tbca Tepsin Tgm2 Tgoln2 Thnsl2 Tmed2 Tmem176a Tmem252 Tmem82 Tns1 Tpt1 Trpm7 Tsc22d1 Tsc22d3 Tsc22d4 Txn1 Txnip Tyrobp Ube2b Ugp2 Upp1 Use1 Vegfa Vim Vmp1
Wbp1l Wdr1 Wfdc2 Wnk4 Xylb Ybx1 Ybx3 Yrdc Zeb1 Zfp36 Zfp36l1

Down-regulated or lower (339):
Aadat, Abhd14a, Abhd14b, Abhd17c, Acadm, Acsl4, Acsm2, Acss2, Acy1, Adora3, Agxt2, Ahcy, Ak3, Akr1a1, Akr7a3, Alad, Anp32e, Anpep, Anxa5, Apcs, Apoo, Araf, Arf4, Arid2, Arl2bp,
Arpin, Aspa, Atp5f1a, Atp5f1c, Atp5mc1, Atp5mc2, Atp5mc3, Atp5pb, Atp5po, Atp6ap2, Atp6v0e2, Atp6v1c1, Atrnl1, Babam2, Banf1, Bcap31, Bckdk, Bkgd, Bmpr2, Bola3, Bri3, Bzw1, C13h1orf115, C18h18orf32, Calb1,
Calml4, Camk2n1, Cbs, Cd63, Cdc42, Cela1, Ces1c, Cfl1, Chmp5, Chst10, Ciapin1, Cisd1, Cisd3, Clcn1, Clp1, Cltc, Cltrn, Clybl, Cmpk1, Cnpy3, Coa5, Col4a5, Col6a3, Coprs, Cops9,
Cox14, Cox7b, Cpq, Crtap, Cryz, Csde1, Ctbp1, Ctdsp1, Ctnnal1, Ctsh, Cxcl12, Cyb5a, Cycs, Dao, Dapk1, Dcxr, Ddc, Defb1, Dek, Dgkg, Dio1, Dlat, Dpp4, Dram2, Dusp7,
Dyrk2, Echdc2, Echs1, Eci3, Egf, Ehd1, Eif4g2, Eln, Elovl1, Ephx2, Esd, Espn, Faap24, Fads1, Fahd1, Fam98a, Fbln5, Fbp1, Fhl2, Fmo1, Fmo3, Fn3k, Fuom, Fxyd2, Gabarap,
Galnt11, Gars1, Gatm, Gc, Gclc, Gdi2, Get4, Gfm1, Glb1, Glmp, Glod5, Golga5, Grhpr, Gstt3, Gucy1b2, H1f0, Haao, Hacl1, Hadh, Hadhb, Hao2, Hbs1l, Hexa, HIST1H4B, Hmga2,
Hmgn3, Hnmt, Hpcal1, Hpgd, Hrg, Hsbp1, Iah1, Igfbp5, Igsf11, Imp3, Inhbe, Itm2c, Kgd4, Khk, Kiaa1191, Kifc1, Pnp, Krt7, Lactb2, Lamp1, Lamtor1, Laptm4b, Ldhb, LOC100125365, LOC100910973,
LOC302085, LOC685548, LOC690109, Lrpap1, Ltbp4, Lypla1, Manba, Map4k3, Marchf6, Mcee, Mcrip2, Me1, Mesd, Mgat3, Mgat4b, Micos10, Mims1, Mmp2, Mpc1, Mpst, Mrfap1, Mrpl15, Mrpl16, Mrpl17, Mrps12,
Mrps33, Mrps35, Msh2, Msmo1, Msrb1, Mtch2, Mtdh, Mtmr6, Napg, Nat8f3, Ncbp1, Ndufa3, Ndufa5, Ndufaf8, Ndufb5, Nherf1, Nid2, Nipsnap1, Nit2, Nlgn2, Nme3, Nnt, Nptxr, Nrep, Nubp1,
Osbpl9, Pah, Papss1, Park7, Pecr, Pgap6, Pgk1, Phb2, Phpt1, Pkig, Plac8, Plpbp, Podxl, Pole4, Popdc2, Ppp1r1a, Prdx1, Prkra, Prodh2, Prss8, Prxl2b, Psat1, Psma2, Psmd2, Psph,
Ptgds, Ptgr2, Pyroxd2, Rab29, Rab5if, Rbm4b, Ren, RGD1565889, Rhot1, Rnf128, Rnf5, S100a1, Samm50, Sar1b, Sc5d, Scn4a, Scnm1, Scoc, Sdhb, Sdhd, Sec24b, Septin4, Serf2, Serp1, Sert1,
Sesn1, Shb, Slc17a5, Slc22a1, Slc22a18, Slc22a2, Slc22a5, Slc25a3, Slc25a30, Slc25a45, Slc37a4, Slc38a2, Slc39a8, Slco1a8, Slpi, Smagp, Smpd1, Snw1, Snx3, Sod1, Sostdc1, Sparc, Spp2, Sptbn1, Src,
Srsf5, Stard7, Stmp1, Dst, Sumf2, Sumo3, Tacr1, Tagln, Tceal9, Tcp1, Tes, Tff3, Thada, Timm13, Timm17a, Timm23, Tjp1, Tmed10, Tmem134, Tmem256, Tmem50a, Tpp1, Tprg1l, Trappc1, Tsen34,
Tst, Tuba1b, Tubb4b, Tyro3, Uap1l1, Umod, Upb1, Uqcrc2, Uso1, Vdac2, Vdac3, Vps26a, Wdr18, Wsb2
